Organism: Homo sapiens
Source: Enrichr library LINCS L1000 Chem Pert Consensus Sigs
Set type: genes differentially expressed after treatment with a drug or compound
Resource: https://maayanlab.cloud/sigcom-lincs/#/Download

Up-regulated or higher (250):
SQLE, APOLD1, CLDN5, ACKR1, APOD, ERAP2, DHCR24, AQP3, TAGLN, SPARCL1, INSR, SFTPA2, SLC47A1, LMO3, SPARC, VSIG4, LAGE3, OGA, BPHL, SNRPB, CFB, CDH5, HS3ST2, SERPINA3, MYH11,
MARCO, MT1H, FHL1, PCP4, NOTCH3, SRPX, CCL18, CELSR1, ESPL1, NEBL, SMC1A, MATN2, TPM2, FBXW7, NEFM, CASP2, PEBP1, SERPING1, NAV2, MCM7, HOPX, PTGDS, RIN2, CDHR1, MAPK13,
MTUS1, SFRP1, FDPS, MT1HL1, HOXC6, MAFB, TSPAN4, TNXB, PLN, YME1L1, NASP, SYBU, LRRC17, ADH1B, CES1, ATRN, POR, BRD4, MSMB, THBD, DDRGK1, MAOA, TNS1, CCL21, ADCY1,
TRIM28, RAB25, JAG1, F3, TACC2, COCH, PRNP, ACTG2, AQP1, EPHX1, IGFBP5, NFIB, SFTPD, CNN1, HAL, C1QB, PALMD, CXCL12, PGD, BRD7, NETO2, LHFPL6, RNF43, SYT1, MAOB,
RGS5, NUP85, CXCL10, GPNMB, CCL5, CD14, SNX5, CYP4B1, FCER1G, ARID1A, CX3CL1, MID1, LAMA5, SORBS1, CRISPLD2, HMGCS1, ESR1, NOP56, LPL, MT1X, DACH1, C1QA, CCL19, RAI2, ELOVL2,
PTPRZ1, PCNA, NRN1, HIP1, LAP3, TP63, ITIH5, RRM1, MTA1, SELENOP, JAG2, HCK, ABCA3, SPOCK2, MCM6, IDH3B, HBB, EGR1, FASN, CYBB, MZT2A, CD93, KIF14, UBXN7, CFD,
PDE8B, KCNK3, NINJ1, CKS1B, LSM5, LAMP3, CHGB, TAP1, TIMM9, TM7SF2, MT1G, CXCL9, EIF4EBP1, GRIA2, IGFBP2, LYZ, CD36, KLHL24, TGFBR3, EDNRA, BEX1, CST6, CSNK1A1, FBLN1, PPP3CA,
FKBP5, NEFH, AGTR1, RNPEP, MGP, AKAP12, VSNL1, PLCB4, ESF1, FGFR1, RARRES1, IDH2, SMARCD2, BARD1, EIF2S3, MCM2, FAM107A, PARD3, SNAP25, AOPEP, ALDH3A2, DKK3, LRP4, VWF, RNF167,
ACSL1, DSTN, MTPAP, FADS2, DKC1, CXCL14, TGM2, FOSB, ATP1A2, SFTPC, AOC3, PANK2, ARHGAP29, TSC22D3, MAP2, LRRN3, UBAP2, AHNAK2, PF4, SCGB1A1, KRT15, TUBB6, NCAM1, FLRT3, SEMA3F,
STOM, PA2G4, CXADR, AK4, MT2A, F13A1, HLA-DQA1, PCDH9, TESC, CD163, DES, IFI6, PRSS21, FMO2, GINS1, GLUL, ZBTB16, DPEP3, TYMS, LIG1, BLNK, CLU, MYLK, PIK3C2B, FDXR

Down-regulated or lower (246):
ABCC4, ACAA1, ADAM12, ADAM8, ADCY7, ADO, AGAP1, AHSG, AK1, AKR1B1, ALB, ALDH2, AMIGO2, ANXA10, ANXA4, AOC1, APOA2, APOBEC3B, ARHGAP22, ARL14, ATP5MG, ATP6V0E1, BEX3, BEX4, BMP2K,
BPGM, C4BPB, CAPN2, CASD1, CASP8, CCL20, CCNE1, CCNG1, CD1E, CD59, CD69, CDA, CDH11, CDV3, CHAC1, CHI3L1, CHIC2, CHP1, CHRNA1, CKAP4, CLDN10, CLGN, COG2, COL5A1, COL8A1,
COL8A2, COX7A2, CTNND1, CTSE, CX3CR1, CXCL1, CXCL8, CYBA, DAB2, DACT1, DCK, DDX3Y, DHRS2, DLK1, DNAJB14, DPYSL2, DSE, DSG2, DUSP10, DUSP2, DUSP6, EFHD1, EGR2, EIF1AY, ERAP1,
ERBIN, EXT1, FADD, FAM117A, FAM13B, FAS, FCER1A, FKBP11, FMO5, FNBP1, FOXF2, FST, FTH1, FXYD3, FXYD5, GALNT1, GAS2, GATA6, GCG, GLIPR1, GLS, GPR88, GRAMD2B, GRSF1, GSTM3,
HAS2, HIGD1A, HMG20B, HMGCS2, HNMT, HP, HPGD, HSD17B2, HSPA8, IGHMBP2, IL1A, IL1B, IMPA1, INHBE, ITGA4, ITM2C, JMJD6, KCNE4, KDM5D, KLF2, KYNU, LAMB3, LBP, LCN2, LGALS2,
LIMA1, LRRC15, LRRC31, LY6H, MAFF, MAMLD1, MAN2A1, MDK, MED7, MFAP2, MLLT11, MLLT3, MLPH, MOCOS, MSANTD2, MYBL1, MYBPC1, NAV3, NDFIP1, NPTX2, NRBF2, NRCAM, NRIP1, OAZ1, OSBPL3,
PCNX4, PCSK1N, PDGFRA, PDZD8, PEA15, PENK, PFN2, PI3, PIP4K2A, PLAC8, PLAU, PLK2, PLS1, POLD4, PPM1B, PROM1, PRR5L, PTER, PTGER4, PTN, PTP4A2, PTPRD, PTS, PTTG1IP, PTX3,
PXDN, RAD17, RAP2A, RAP2B, RAPGEF2, RASA1, RHOC, RHOF, RIPOR2, RP2, RPL26, RPS5, RTN2, RUNX1, S100A2, S100P, SCG5, SERPINE2, SGPP1, SH2B3, SHB, SHISAL1, SLC14A1, SLC20A1, SLC25A46,
SLC38A1, SLC38A4, SLC4A4, SNAI2, SOX10, SPAG4, SPATA20, SPINK1, SPON2, SST, STC2, STK17A, STRN3, SUB1, SULT1C2, SYNJ2, TCTA, TFF2, THAP12, TIMP3, TIPARP, TMED7, TMEM165, TNFAIP2, TNFAIP8,
TNFRSF11B, TOX, TPD52, TRAPPC3, TRIB2, TRIM36, TSC22D2, TSPYL4, TTC13, UGT2B15, VAMP8, VCAM1, VNN1, VPS28, WASHC4, XYLT1, YPEL5, YRDC, ZBTB10, ZC3H12A, ZNF518A

Set: Isoprene
